AD-53-VC77_10uM
Homo sapiens, Harmonizome dataset NIBR DRUG-seq U2OS MoA Box Gene Expression Profiles

Dose=10uM, N-[5-(1-methylcyclopropyl)-1H-pyrazol-3-yl]-5-[[(6S)-6-methyl-5,6,7,8-tetrahydropyrido[3,4-d]pyrimidin-4-yl]oxy]indole-1-carboxamide, VEGFR-2 (FLK-1/KDR) Inhibitors targeting KDR (Novartis, 56970264)

Link: https://pubchem.ncbi.nlm.nih.gov/compound/56970264
Set type: drug perturbation
Association: gene-drug perturbation associations by differential expression of gene following drug perturbation
Measurement: gene expression by RNA-seq

Increased expression (84):
- MT2A (metallothionein 2A)
- EIF4EBP1 (eukaryotic translation initiation factor 4E binding protein 1)
- SCD (stearoyl-CoA desaturase)
- NPC2 (NPC intracellular cholesterol transporter 2)
- MT1E (metallothionein 1E)
- KISS1 (KiSS-1 metastasis suppressor)
- ARF6 (ARF GTPase 6)
- RPS18 (ribosomal protein S18)
- RPL18A (ribosomal protein L18a)
- KRT18 (keratin 18)
- SYTL3 (synaptotagmin like 3)
- RPL23 (ribosomal protein L23)
- SSR3 (signal sequence receptor subunit 3)
- CD63 (CD63 molecule)
- ITGB5 (integrin subunit beta 5)
- BEX2 (brain expressed X-linked 2)
- SUN3 (Sad1 and UNC84 domain containing 3)
- RPL19 (ribosomal protein L19)
- OCIAD2 (OCIA domain containing 2)
- TIMP1 (TIMP metallopeptidase inhibitor 1)
- FDPS (farnesyl diphosphate synthase)
- FAU (FAU ubiquitin like and ribosomal protein S30 fusion)
- RPS15A (ribosomal protein S15a)
- POLR2L (RNA polymerase II, I and III subunit L)
- TGM2 (transglutaminase 2)
- TRMT112 (tRNA methyltransferase activator subunit 11-2)
- RPL31 (ribosomal protein L31)
- TMEM258 (transmembrane protein 258)
- TRIB3 (tribbles pseudokinase 3)
- RPS3A (ribosomal protein S3A)
- CCND2 (cyclin D2)
- ATF4 (activating transcription factor 4)
- RPL26 (ribosomal protein L26)
- NME1-NME2 (NME1-NME2 readthrough)
- UQCRQ (ubiquinol-cytochrome c reductase complex III subunit VII)
- PFDN5 (prefoldin subunit 5)
- RAN (RAN, member RAS oncogene family)
- UBA52 (ubiquitin A-52 residue ribosomal protein fusion product 1)
- GSTO1 (glutathione S-transferase omega 1)
- COX7C (cytochrome c oxidase subunit 7C)
- RPS27A (ribosomal protein S27a)
- LAMTOR4 (late endosomal/lysosomal adaptor, MAPK and MTOR activator 4)
- VMA21 (vacuolar ATPase assembly factor VMA21)
- RPL27A (ribosomal protein L27a)
- TMEM97 (transmembrane protein 97)
- ATP6V0B (ATPase H+ transporting V0 subunit b)
- NME1 (NME/NM23 nucleoside diphosphate kinase 1)
- COL13A1 (collagen type XIII alpha 1 chain)
- NXT1 (nuclear transport factor 2 like export factor 1)
- RFTN1 (raftlin, lipid raft linker 1)
- RPS17 (ribosomal protein S17)
- TPST1 (tyrosylprotein sulfotransferase 1)
- RPS4X (ribosomal protein S4 X-linked)
- TUBA1C (tubulin alpha 1c)
- MFSD2B (MFSD2 lysolipid transporter B, sphingolipid)
- SHC1 (SHC adaptor protein 1)
- RPS24 (ribosomal protein S24)
- PHC2 (polyhomeotic homolog 2)
- LDHB (lactate dehydrogenase B)
- RPS23 (ribosomal protein S23)
- RPL7 (ribosomal protein L7)
- MYL12B (myosin light chain 12B)
- RNASE1 (ribonuclease A family member 1, pancreatic)
- RPS8 (ribosomal protein S8)
- MTHFD2 (methylenetetrahydrofolate dehydrogenase (NADP+ dependent) 2, methenyltetrahydrofolate cyclohydrolase)
- CCN2 (cellular communication network factor 2)
- VSTM1 (V-set and transmembrane domain containing 1)
- JTB (jumping translocation breakpoint)
- UPP1 (uridine phosphorylase 1)
- SNU13 (small nuclear ribonucleoprotein 13)
- DDIT4 (DNA damage inducible transcript 4)
- PFDN2 (prefoldin subunit 2)
- SPNS1 (SPNS lysolipid transporter 1, lysophospholipid)
- ETV5 (ETS variant transcription factor 5)
- RPS3 (ribosomal protein S3)
- TPT1 (tumor protein, translationally-controlled 1)
- FHOD1 (formin homology 2 domain containing 1)
- SNRPD2 (small nuclear ribonucleoprotein D2 polypeptide)
- SLC1A5 (solute carrier family 1 member 5)
- IGFBP7 (insulin like growth factor binding protein 7)
- EMC4 (ER membrane protein complex subunit 4)
- BUD31 (BUD31 spliceosome associated protein)
- NDUFB9 (NADH:ubiquinone oxidoreductase subunit B9)
- CCT6A (chaperonin containing TCP1 subunit 6A)

Decreased expression (139):
KRT17, TAGLN, CLU, DNAJB2, CRABP2, CPA4, TPM1, EDN2, HSPB1, COL1A1, KREMEN2, ADGRG1, CNN1, KRT81, EEF1A2, SEMA3B, KRT75, SLC12A7, MARCKSL1, TMSB4X, MYL9, LOXL4, PDLIM1, HDLBP, PTMS,
USP5, MDK, HCFC1R1, LAMA5, SOCS1, GLS2, CTXN1, ACKR3, ROGDI, CAVIN1, GPRC5A, MSLN, ACTG1, PDLIM7, UBL4A, DDAH2, FLNA, S100A2, SLC22A17, PDLIM4, C1QTNF12, MFAP2, MAGED1, TPST2, GADD45B,
CXCL14, TIMP3, CDKN1C, FBXO2, SOX4, DDX52, SSC4D, TNNT1, S100A10, REXO2, TK1, GPC1, PSMD3, RAB7B, POTEF, BMP1, KRT80, CREB3L1, ARHGEF40, ANXA8L1, RNF187, DHRS2, FSCN1, TAGLN2, MAGED4B,
FSTL1, MYH9, HR, NES, PTPRN, APLP1, THY1, TAX1BP3, TRAPPC1, ANXA10, GNAI2, ARRB1, MXRA8, FOXS1, FLNB, SOX18, RNF216, PAF1, CLIC3, ELFN2, WNT11, METTL26, CD151, IGFBP6, ALDH3B1,
AP2M1, USP11, GSTM4, KIF3C, PLEKHO1, PRDX1, ARL4C, CSNK1D, ZNF467, CDA, WDR1, LRRC75B, CDIP1, SF3B3, FOSL2, PKM, PRR5, TRIM28, INTS1, RTL8C, FUS, KLHL22, TROAP, MLF2, TLN1,
ZMYM3, SNAI1, ITPKA, TGM1, CRIP2, PPDPF, MYBL2, NEDD9, VAMP8, FDXR, METRNL, NDST1, GAMT, PROCR
